Organism: Homo sapiens
Source: Enrichr library LINCS L1000 Chem Pert
Set type: genes differentially expressed after treatment with a drug or compound
Resource: https://clue.io/

Up-regulated or higher (143):
- SERINC1 (serine incorporator 1)
- HMGCS1 (3-hydroxy-3-methylglutaryl-CoA synthase 1)
- F13A1 (coagulation factor XIII A chain)
- SF3B1 (splicing factor 3b subunit 1)
- PSAP (prosaposin)
- SCPEP1 (serine carboxypeptidase 1)
- AMPD3 (adenosine monophosphate deaminase 3)
- ANKRD10 (ankyrin repeat domain 10)
- STK38L (serine/threonine kinase 38 like)
- HSD17B7 (hydroxysteroid 17-beta dehydrogenase 7)
- KLHL24 (kelch like family member 24)
- NFE2L1 (NFE2 like bZIP transcription factor 1)
- HDAC5 (histone deacetylase 5)
- CD53 (CD53 molecule)
- SELENOP (selenoprotein P)
- AKR1C1 (aldo-keto reductase family 1 member C1)
- TM7SF2 (transmembrane 7 superfamily member 2)
- BHLHE40 (basic helix-loop-helix family member e40)
- PLVAP (plasmalemma vesicle associated protein)
- CD163 (CD163 molecule)
- IFITM1 (interferon induced transmembrane protein 1)
- CARS1 (cysteinyl-tRNA synthetase 1)
- ERBB4 (erb-b2 receptor tyrosine kinase 4)
- GCLC (glutamate-cysteine ligase catalytic subunit)
- JADE2 (jade family PHD finger 2)
- RPIA (ribose 5-phosphate isomerase A)
- SH3BP5 (SH3 domain binding protein 5)
- H1-0 (H1.0 linker histone)
- BLVRB (biliverdin reductase B)
- ACKR3 (atypical chemokine receptor 3)
- SYBU (syntabulin)
- XIST (X inactive specific transcript)
- RGS1 (regulator of G protein signaling 1)
- MSMO1 (methylsterol monooxygenase 1)
- PGGHG (protein-glucosylgalactosylhydroxylysine glucosidase)
- TSKU (tsukushi, small leucine rich proteoglycan)
- BLNK (B cell linker)
- PSMD10 (proteasome 26S subunit, non-ATPase 10)
- H1-2 (H1.2 linker histone, cluster member)
- CTSL (cathepsin L)
- DDR1 (discoidin domain receptor tyrosine kinase 1)
- NEU1 (neuraminidase 1)
- RARRES2 (retinoic acid receptor responder 2)
- AHNAK2 (AHNAK nucleoprotein 2)
- TSC22D3 (TSC22 domain family member 3)
- PLD3 (phospholipase D family member 3)
- CREG1 (cellular repressor of E1A stimulated genes 1)
- RNMT (RNA guanine-7 methyltransferase)
- C1QA (complement C1q A chain)
- ERG28 (ergosterol biosynthesis 28 homolog)
- TYROBP (transmembrane immune signaling adaptor TYROBP)
- AHCYL2 (adenosylhomocysteinase like 2)
- MXI1 (MAX interactor 1, dimerization protein)
- SERPING1 (serpin family G member 1)
- C1QB (complement C1q B chain)
- SLC12A7 (solute carrier family 12 member 7)
- IL6R (interleukin 6 receptor)
- COPG2IT1 (COPG2 imprinted transcript 1)
- HCLS1 (hematopoietic cell-specific Lyn substrate 1)
- EPHX1 (epoxide hydrolase 1)
- GABARAPL2 (GABA type A receptor associated protein like 2)
- PPBP (pro-platelet basic protein)
- RAPGEF2 (Rap guanine nucleotide exchange factor 2)
- HSPA6 (heat shock protein family A (Hsp70) member 6)
- FCER1G (Fc epsilon receptor Ig)
- ALOX5AP (arachidonate 5-lipoxygenase activating protein)
- GPNMB (glycoprotein nmb)
- LAMP2 (lysosome associated membrane protein 2)
- VWA5A (von Willebrand factor A domain containing 5A)
- PLEKHB1 (pleckstrin homology domain containing B1)
- FUCA1 (alpha-L-fucosidase 1)
- KLHL21 (kelch like family member 21)
- SELENBP1 (selenium binding protein 1)
- CTNND1 (catenin delta 1)
- MERTK (MER proto-oncogene, tyrosine kinase)
- UBXN4 (UBX domain protein 4)
- GRN (granulin precursor)
- GDF15 (growth differentiation factor 15)
- STAB1 (stabilin 1)
- CHI3L1 (chitinase 3 like 1)
- ADH5 (alcohol dehydrogenase 5 (class III), chi polypeptide)
- CD55 (CD55 molecule (Cromer blood group))
- WBP2 (WW domain binding protein 2)
- PPFIBP2 (PPFIB scaffold protein 2)
- LPIN2 (lipin 2)
- CTSB (cathepsin B)
- C2 (complement C2)
- SEPHS2 (selenophosphate synthetase 2)
- BHMT2 (betaine--homocysteine S-methyltransferase 2)
- EIF2AK1 (eukaryotic translation initiation factor 2 alpha kinase 1)
- PTPN6 (protein tyrosine phosphatase non-receptor type 6)
- LAPTM5 (lysosomal protein transmembrane 5)
- TCTA (T cell leukemia translocation altered)
- LDLR (low density lipoprotein receptor)
- CYP51A1 (cytochrome P450 family 51 subfamily A member 1)
- CD74 (CD74 molecule)
- MARCHF8 (membrane associated ring-CH-type finger 8)
- SOD2 (superoxide dismutase 2)
- TPP1 (tripeptidyl peptidase 1)
- RETREG3 (reticulophagy regulator family member 3)
- ID2 (inhibitor of DNA binding 2)
- SERPINF1 (serpin family F member 1)
- ATP6V0E1 (ATPase H+ transporting V0 subunit e1)
- GNPDA1 (glucosamine-6-phosphate deaminase 1)
- RNASE6 (ribonuclease A family member 6)
- RASSF2 (Ras association domain family member 2)
- KDM3A (lysine demethylase 3A)
- NEAT1 (nuclear paraspeckle assembly transcript 1)
- GLRX (glutaredoxin)
- SQSTM1 (sequestosome 1)
- ARL8B (ARF like GTPase 8B)
- DEPP1 (DEPP autophagy regulator 1)
- ORAI3 (ORAI calcium release-activated calcium modulator 3)
- TRMT112 (tRNA methyltransferase activator subunit 11-2)
- GABARAPL1 (GABA type A receptor associated protein like 1)
- CYP4B1 (cytochrome P450 family 4 subfamily B member 1)
- ENO2 (enolase 2)
- IDS (iduronate 2-sulfatase)
- HMOX1 (heme oxygenase 1)
- ALDH3A2 (aldehyde dehydrogenase 3 family member A2)
- AIF1 (allograft inflammatory factor 1)
- GEM (GTP binding protein overexpressed in skeletal muscle)
- GLUL (glutamate-ammonia ligase)
- SCNN1A (sodium channel epithelial 1 subunit alpha)
- ZNF91 (zinc finger protein 91)
- NCF4 (neutrophil cytosolic factor 4)
- CSF1R (colony stimulating factor 1 receptor)
- ABHD4 (abhydrolase domain containing 4, N-acyl phospholipase B)
- CST3 (cystatin C)
- CXCL10 (C-X-C motif chemokine ligand 10)
- SPON1 (spondin 1)
- PECAM1 (platelet and endothelial cell adhesion molecule 1)
- RAP1GAP (RAP1 GTPase activating protein)
- MS4A4A (membrane spanning 4-domains A4A)
- PJA2 (praja ring finger ubiquitin ligase 2)
- ALDOC (aldolase, fructose-bisphosphate C)
- SAMSN1 (SAM domain, SH3 domain and nuclear localization signals 1)
- PRSS8 (serine protease 8)
- VSIG4 (V-set and immunoglobulin domain containing 4)
- PBXIP1 (PBX homeobox interacting protein 1)
- INSIG1 (insulin induced gene 1)
- CLU (clusterin)
- DNAJB2 (DnaJ heat shock protein family (Hsp40) member B2)

Down-regulated or lower (178):
ADGRG6, AK4, AKAP12, ALDH1A3, AMIGO2, ANXA1, ANXA10, ANXA3, AREG, ARHGAP29, ASAP1, ASCC3, ASPM, ATAD2, BAZ1A, BCHE, BIRC5, BOP1, BUB1, BZW2, C7, CAV1, CAV2, CAVIN1, CCN1,
CCNA2, CCNB2, CCND1, CCND3, CCNF, CD24, CDC20, CDC25A, CDC25B, CDC45, CDC6, CDCA3, CDKN3, CENPA, CENPE, CENPF, CEP15, CEP55, COL9A3, COTL1, CRIM1, CSGALNACT1, CSRP1, CTNNAL1, CTPS1,
CYCS, DDAH1, DKK1, DKK3, DLGAP5, EEF1A2, EGFR, EIF5A, EREG, ESPL1, FABP5, FANCI, FAT1, FBP1, FGFR3, FHL1, FHL2, FKBP11, FLNA, FOXM1, FSCN1, FXYD5, G0S2, GAL, GATA3,
GFOD1, GFUS, GINS2, GPRC5A, GYG1, H2BC8, H4C3, HJURP, ID1, IGFBP5, ITGA6, JPT1, JUN, KCNJ15, KIF18B, KIF20A, KIF23, KLF4, KMO, KRT17, LAMB1, LAPTM4B, LBR, LHFPL6, LIMCH1,
LMNB1, LOXL2, MALL, MCM4, MGLL, MGP, MKI67, MMP7, MRPL12, MYBL1, MYBL2, MYOF, NFIB, NPY1R, NR2F1, NR2F2, NRIP1, NRP1, NT5E, PBK, PDE10A, PFKP, PHLDA1, PIK3R1, PIMREG,
PLK1, PLK2, PLSCR3, PPARG, PPP3CA, PRC1, RANBP1, RBM3, RFC2, RRM2, S100A2, S100A7, SAP30, SDF2L1, SEMA3C, SEPTIN11, SERPINE2, SFRP1, SHCBP1, SLC3A1, SLC4A4, SMC4, SPC25, SPINK1, SRM,
SRSF6, ST6GALNAC2, TACC3, TEAD4, TFPI2, TGFA, TGFBR2, THBS1, TIMM13, TK1, TLCD3A, TOP2A, TOX3, TPM1, TPX2, TRIM14, TRIP13, TSPYL5, TUBB2A, TUBB3, TUBB4B, TUBB6, TYMS, UBE2C, UBE2S,
WNT5A, WSB2, ZFPM2

Gene set: LJP006 BT20 24H-WZ-4-145-10
